# Ume1 Suppressor Deletion In Htt103Q Yeasts Vs Control Htt25Q Strain GSE18644

Organism: Homo sapiens
Source: Enrichr library HDSigDB Human 2021
Set type: gene signatures collected for Huntington's disease research
Resource: https://www.hdinhd.org/

Genes (250):
ABCB7, ABCD1, ABCD2, ABHD4, ABHD5, ACSS1, ACSS2, ADI1, ADIPOR1, ADIPOR2, ALDH5A1, ALG14, ALKBH8, AMT, ARG1, ARG2, ASH2L, ASS1, ATE1, ATG5, ATOX1, BET1, BET1L, BMP2K, BUD23,
CAMK1, CAMK1G, CAMKK2, CAT, CCNB2, CDS1, CDS2, CEPT1, CHAT, CHPT1, CIAPIN1, CILK1, CNN2, COX6A1, COX6A2, CPS1, CRAT, CRYM, CS, CTH, CTU2, CWC27, CZIB, D2HGDH, DDX17,
DDX18, DDX31, DDX3X, DDX3Y, DDX5, DDX51, DDX52, DECR2, DGAT1, DHX33, DMC1, DUS1L, DUS4L, DYNLL1, DYNLL2, EEF1AKMT1, EEF1AKMT2, EIF4A3, EIF5A, EIF5A2, EIF5AL1, ENPP1, ENPP2, ENPP3, ENPP4,
ENPP5, ENPP6, EPC1, ERGIC2, ERMP1, EXOSC2, EXOSC5, FBP1, FBP2, FKBP2, FNBP1, FNBP1L, GAPDH, GAPDHS, GFER, GID4, GMIP, GNL3, GNL3L, GPN1, GPN2, GTF2H2, GTF2H2C, GTF2H2C_2, GYS1,
GYS2, HAAO, HACL1, HECTD2, HFM1, HIBCH, HSPA1A, HSPA1B, HSPA1L, HSPA2, HSPA8, IDO1, IDO2, IMMP2L, IMP3, IMP4, IMPDH1, IMPDH2, ISYNA1, KDSR, KMO, KTI12, KYNU, LSM12, LYAR,
LYRM4, MAT1A, MAT2A, MCCC1, MDH2, ME1, ME2, MINPP1, MLH3, MSRA, MTRF1, MTRF1L, NAA20, NAF1, NCBP1, NFX1, NGDN, NMNAT1, NMNAT2, NMNAT3, NOM1, NSA2, NSUN5, NSUN5P2, ORMDL1,
ORMDL2, ORMDL3, PBDC1, PGM1, PGM5, PIGM, PIGU, PKLR, PKM, PLAA, POLH, POLR3E, POMT2, PPAN, PPAN-P2RY11, PRKAR1B, PRKAR2A, PRKAR2B, PRMT1, PRMT5, PRMT8, PRODH, PRODH2, PRPF6, PUDP,
RABAC1, RBM19, RBMX2, REXO4, RPF1, RPF2, RPIA, RPS10, RRM1, RRN3, RRN3P2, RRP1, RRP1B, RRS1, RSL24D1, SCO1, SCO2, SEC11A, SEC11C, SELENOI, SETX, SFT2D3, SLC10A7, SLC25A20, SLC25A29,
SLC25A34, SLC25A35, SLC2A13, SLC33A1, SLC35F5, SLC39A13, SLC39A7, SLC5A5, SLC7A10, SLC7A11, SLC7A13, SLC7A5, SLC7A6, SLC7A7, SLC7A8, SLC7A9, SORD, SPOUT1, SPTLC2, SPTLC3, SRM, SRR, SURF6, TAGLN2, TALDO1,
TEAD3, TENT4A, TENT4B, TGS1, THUMPD1, TIMM10, TIPRL, TKFC, TRAPPC5, TRIP10, TRMT11, TRMT13, TRMT44, TRMT61A, TSEN2, TSG101, TTC4, UROD, VCPKMT, YRDC, YTHDF2, ZNF267, ZNF593, ZNF836, ZNF841

Study: GSE18644
